Gene list: CRCGN014_HEPG2_3H:H16
Species: Homo sapiens
Database: Harmonizome dataset Carcinogenome Chemical Perturbation Carcinogenicity Signatures
Description: pyrimethamine 40.6 um perturbation at 3 h in HEPG2 (Carcinogenome)
Set type: small molecule perturbation
Association: gene-small molecule perturbation associations by differential expression of gene following small molecule perturbation
Measurement: gene expression by L1000 assay

Increased expression (30):
- ADRB2 (adrenoceptor beta 2)
- LCN2 (lipocalin 2)
- SQOR (sulfide quinone oxidoreductase)
- NR3C1 (nuclear receptor subfamily 3 group C member 1)
- UBQLN2 (ubiquilin 2)
- SRC (SRC proto-oncogene, non-receptor tyrosine kinase)
- PLCB3 (phospholipase C beta 3)
- HERC6 (HECT and RLD domain containing E3 ubiquitin protein ligase family member 6)
- C2CD2 (C2 calcium dependent domain containing 2)
- P4HTM (prolyl 4-hydroxylase, transmembrane)
- CSK (C-terminal Src kinase)
- CXCL2 (C-X-C motif chemokine ligand 2)
- ILK (integrin linked kinase)
- TIMM22 (translocase of inner mitochondrial membrane 22)
- IDE (insulin degrading enzyme)
- ABHD6 (abhydrolase domain containing 6, acylglycerol lipase)
- CIAO3 (cytosolic iron-sulfur assembly component 3)
- ZNF589 (zinc finger protein 589)
- CCP110 (centriolar coiled-coil protein 110)
- TRIB1 (tribbles pseudokinase 1)
- SNAP25 (synaptosome associated protein 25)
- RELB (RELB proto-oncogene, NF-kB subunit)
- FKBP14 (FKBP prolyl isomerase 14)
- NOSIP (nitric oxide synthase interacting protein)
- SFTPB (surfactant protein B)
- CHN1 (chimerin 1)
- TREM1 (triggering receptor expressed on myeloid cells 1)
- STEAP1 (STEAP family member 1)
- GARRE1 (granule associated Rac and RHOG effector 1)
- E2F5 (E2F transcription factor 5)

Decreased expression (25):
- IARS2 (isoleucyl-tRNA synthetase 2, mitochondrial)
- LDHD (lactate dehydrogenase D)
- TLCD3A (TLC domain containing 3A)
- TBC1D31 (TBC1 domain family member 31)
- DNAJA3 (DnaJ heat shock protein family (Hsp40) member A3)
- CCNB2 (cyclin B2)
- CDC25B (cell division cycle 25B)
- VDAC1 (voltage dependent anion channel 1)
- PCNA (proliferating cell nuclear antigen)
- ZNF586 (zinc finger protein 586)
- FGFR4 (fibroblast growth factor receptor 4)
- ZMIZ1 (zinc finger MIZ-type containing 1)
- SLC7A5 (solute carrier family 7 member 5)
- RFC2 (replication factor C subunit 2)
- CNDP2 (carnosine dipeptidase 2)
- ITFG1 (integrin alpha FG-GAP repeat containing 1)
- NT5DC2 (5'-nucleotidase domain containing 2)
- OXA1L (OXA1L mitochondrial inner membrane insertase)
- DNM1L (dynamin 1L)
- CD320 (CD320 molecule)
- PTPRK (protein tyrosine phosphatase receptor type K)
- MAPK13 (mitogen-activated protein kinase 13)
- SNX11 (sorting nexin 11)
- RNF167 (ring finger protein 167)
- MGRN1 (mahogunin ring finger 1)
